Organism: Homo sapiens
Source: Harmonizome dataset LINCS L1000 CMAP Chemical Perturbation Consensus Signatures
Set type: small molecule perturbation
Association: gene-small molecule associations by differential expression of gene following small molecule perturbation
Measurement: gene expression by L1000 assay

Increased expression (246):
GCAT RABAC1 TKTL1 LNPEP DPEP3 VKORC1 RPUSD2 GAPDHS MACROH2A1 GIPR CMTR1 GNAI2 NSG1 CDKN1C MPPED2 PCYOX1L UBN1 SERF2 PSME2 ENTREP2 AP4E1 PAFAH1B3 BRDT PGK2 PCDH9
BORCS6 SLC6A15 DGKA ADAM2 HLA-E MARK4 CT62 FBXL7 ORMDL2 RGS20 IL9 EXOC6B CHST12 FDPS SOCS2 INTS8 NLRP2 CYB5R3 SOX18 PPCDC SLITRK2 ANKRD7 PSME1 NDUFAF1 DCTN2
IDH1 MYD88 PLA2G12A RPS9 PIGB SND1 LRPAP1 MTNAP1 RORA NAPA H2AC25 OSR2 HPSE BBS7 POLR2J GPC5 SPAG1 CLEC2D TNNI3 RXRA MAPKBP1 SNAP23 LRCH4 RYR2 USP4
ZNF177 SEMA3D TMEM134 PI4K2A TMA7 APH1B ZNF350 LPCAT3 ATG2A TMEM187 SI RLN1 GNPTAB WFS1 PPP2R2B UPF2 SLC25A23 KCND2 LRFN3 FBXO24 DCUN1D2 ACP3 LAMB4 LSP1 PSMB8
SHCBP1L DBT SEMA3A LIMK2 AFDN-DT VPS39 TRAF3IP3 TMEM127 FKBP2 NAALAD2 SIDT2 PDCD4 SLC26A6 CTSF ARHGAP45 HOOK1 LMBR1L CARS2 TBL1X MICA AURKAIP1 TRNAU1AP IRF1 IK FDFT1
C1QTNF3 SRY TUT7 SESN1 APEH OAZ2 HOXC6 PIN1 PAQR5 FOXO1 YJU2B UTRN ABCG1 NTSR2 ETHE1 SSBP2 SHARPIN BAHD1 ATF4 KRI1 IDH3B MAGEC2 NPR1 DKK3 FADS3
NDUFAF3 FAM117A MCM3 DEGS1 CELA2A BRINP3 ZNF223 ECH1 POLM NDUFB4 TUBBP5 EOLA1 ADAR UBAP2 ERMP1 ADGB HLA-F TLE4 ARPC1B PANK4 ITCH MFGE8 COCH REG3A CTH
PIAS1 IGSF3 SMG7-AS1 ABHD4 FER CTSA LDB1 PPIEL TRAIP GLT8D1 KRT3 PHKB PNOC NPY2R CDIPT BLCAP GATA4 LPIN1 LYST CCNA1 PPP1R1A RPP38 CPA1 POLR2L ZBTB3
ALAD N4BP1 SWAP70 POLG2 PTGER2 ARRB2 SLC37A4 LIN7B CCL27 TMED3 RPS6KB2 ZNF613 PRELP MLANA DNTT SPAM1 TNXB ZNF234 WRAP73 PRND INS TWF2 TESK2 HBE1 PHF20
TSC22D4 SOX30 SLC6A4 SEC13 YY1AP1 AVPI1 POF1B MYRF UBASH3A HSD17B4 ATXN3 ZNF227 USP32 PPFIA3 CDC16 RAG1 NADK BBS4 DZANK1 SLCO5A1 NLGN4X

Decreased expression (240):
SPRY2, RPIA, THNSL2, MSRA, OR52A1, RNASE6, SPARCL1, PGLYRP4, C1orf54, SLC27A2, SEH1L, C5, F2RL2, FMO4, OR10H3, OLA1, HOXA5, CFAP74, NTRK2, ABCC6, DDR2, GOLIM4, DRC4, MRPS30, HNRNPA3,
CEACAM6, ROCK2, KCNJ9, PDE1A, GRIN2A, WSB2, CNTN2, SERPINF1, CIT, HOXB5, GPR52, PUS7L, NPTX1, MAK16, HAT1, CXCR4, IL19, HHEX, TTC27, EDA2R, HOXB2, TRAF1, SRPRB, TPBG, MPL,
SENP6, CD163, HPD, TTPA, MAIP1, HBB, MARCHF1, SSB, SUB1, CHD7, COG7, HOXA4, S100A9, NUDT3, SNORA21, SOWAHC, KIF5A, CACNB2, ANKRD49, CEP170, KRT38, SLC25A15, MCUR1, ACSM5, DENND2D,
AAK1, ACOX2, MASP2, NEURL1, F3, UBA5, PDE3A, UGT2B28, BMP2, TOMM20, DDX18, ANP32E, NFKB1, PFDN4, KRT33B, TMEM243, SLIT2, LOXL2, HHAT, RARB, CBFB, GCFC2, CBLN1, TTC22, MILR1,
NEUROD6, NDUFAF4, POGK, HOXA7, DNAJC10, H1-4, DNASE1L3, CA14, BCL2, WNT11, CDK14, RAB38, SPATS2L, ADGRA3, MAPK13, CYP4A11, GPR50, ETV1, APIP, DCHS2, AVL9, ANAPC13, SRSF6, EZR, MED17,
MTPAP, NUBP1, NEUROD4, ASB13, TP53BP2, SLC4A7, PLA2G4C, GPR20, BRIX1, PIP, SLC7A2, RNASE1, AGTR1, MREG, FZD1, OGFOD1, SPRR1A, WEE1, GABBR2, BPI, FOXN2, BHMT, DNTTIP2, DUOX1, POSTN,
ITIH2, SLC6A13, HSPB6, GPR3, NIPSNAP3B, CCDC68, KRT16, EEF2KMT, RPL23AP32, BHMT2, CLIC2, NPHS2, ENTPD1, FLT3, DIPK2B, RNF208, EMP3, CXCL14, PNO1, ACADL, PDS5A, PPFIBP2, PSMD7, RAB6B, RRH,
PDE4C, DPP3, DEFA4, UTP20, TRIM48, PSMD14, CCL21, MAP3K20, RPL6, DAPK2, PAX1, GJB4, GSTCD, SNRNP27, GOT2, STX6, ABCE1, WDR3, SLC39A2, CST8, SLC20A1, LSM5, SEM1, S100A7, GNG13,
CLIP1, ITGAV, SNRPD1, OR5I1, RCAN2, GABRD, CD209, SF3A3, GABRA1, DDAH1, SFTPC, HSPB8, PTPRT, PPP2R5E, CRYBB3, RBBP8, LRP2, FTSJ1, GBA3, FGF14, OPA1, NUP88, CHORDC1, NACC2, TFPI,
MAPK10, RNF138, MPPED1, WDR77, SLC22A2, DERL2, LRPPRC, SHBG, ZNF195, SDAD1, SPTB, SMYD2, ECT2, WDR43, COX7A1

Gene set: BRD-K97761115
